# CPC006 HCC515 24H-calpeptin-10.0

Organism: Homo sapiens
Source: Enrichr library LINCS L1000 Chem Pert
Set type: genes differentially expressed after treatment with a drug or compound
Resource: https://clue.io/

Up-regulated or higher (14):
ACO2, APOD, APOOL, ATF4, BLK, CEBPD, EI24, FBXW10B, FERMT2, KAT8, KIAA0753, NPBWR2, PMP22, TRIM13

Down-regulated or lower (19):
- BZW1 (basic leucine zipper and W2 domains 1)
- CLDN7 (claudin 7)
- KCNJ12 (potassium inwardly rectifying channel subfamily J member 12)
- AURKA (aurora kinase A)
- ANO10 (anoctamin 10)
- DRAM1 (DNA damage regulated autophagy modulator 1)
- ZNHIT3 (zinc finger HIT-type containing 3)
- PPP2R5D (protein phosphatase 2 regulatory subunit B'delta)
- ZNHIT6 (zinc finger HIT-type containing 6)
- BDH2 (3-hydroxybutyrate dehydrogenase 2)
- ZNF787 (zinc finger protein 787)
- AKT1 (AKT serine/threonine kinase 1)
- ITGA2B (integrin subunit alpha 2b)
- IARS2 (isoleucyl-tRNA synthetase 2, mitochondrial)
- XBP1 (X-box binding protein 1)
- LDAH (lipid droplet associated hydrolase)
- FAM50A (family with sequence similarity 50 member A)
- CDKN2D (cyclin dependent kinase inhibitor 2D)
- API5 (apoptosis inhibitor 5)
